Set: BRD-K07928699
Species: Homo sapiens
Database: Harmonizome dataset LINCS L1000 CMAP Chemical Perturbation Consensus Signatures
Set type: small molecule perturbation
Association: gene-small molecule associations by differential expression of gene following small molecule perturbation
Measurement: gene expression by L1000 assay

Increased expression (290):
IL3RA, SLC6A11, ADH1B, PHAF1, PDE6G, MAP1LC3C, C7, LRRC36, CYP2W1, POLH, LAMA3, CYB5B, CCL2, EXD3, TTPAL, MAPK13, RBPJL, SFTPD, TAAR5, PCYOX1, KCNK10, TBXA2R, TRPC2, AGER, TUBA8,
HRH2, ANKRD53, PNMT, PKD1L1-AS1, FAAP24, DSPP, POU3F4, SDHB, PDCD5, OPA3, ILF2, SEMA6B, REM1, EBF2, STAT3, SERPINB13, C1QBP, MORN1, WFDC8, RBBP4, GTF2H3, TBX10, USP14, INSL5, RHO,
DOK4, THBS1, SNAI1, EPO, CFAP70, GLTP, DMC1, PIWIL2, AQP8, GATC, PLA2G1B, SLPI, PEAK1, SEMA3G, DBH, MCM4, HNRNPK, RARRES2, ALS2CL, TMSB4Y, LRRC41, SLC2A1, MEGF8, PKLR, DDOST,
PLCXD1, SRSF1, ZNF286A, IBA57, AK2, KCNF1, ST7L, STAP2, OR10H1, CYP21A2, FOXP3, GML, MPDU1, ALDH18A1, HOXB3, PYY, SNX5, ZNF132, PAPPA, GJA8, TSPY1, PLAAT2, RFX2, KMT5A, IL36RN,
KCNK3, ADRB3, CRYBB2, CELP, LILRA4, CARTPT, PYY2, KRT12, MSI1, PSMC3, KMT2D, ADAM17, AKIRIN1, EFNB1, YWHAB, SLC50A1, UBTD1, SFTPC, IGF2-AS, INE1, ESPN, SLC17A9, KRT3, MYBPC3, SERPINE1,
MS4A12, GTPBP3, POTEKP, OR2H2, ADH1C, HEG1, SLC67A1-AS, SNRNP40, MRPS12, SRSF10, SLC16A8, PKD2L1, TEX13B, KCNJ5, CLDN9, KIF1C, DAD1, TOM1L2, OR3A2, INKA2, EIF2B2, PAFAH1B3, UCK2, HNF4A, CDK4,
ERN2, VIPR2, PHC3, OGFOD1, EIF5, KLK15, AP1S1, UBE2NL, ZNF493, OR2H1, ELAC1, NOVA2, RASGRP3, ARHGEF15, SLC28A1, SH3PXD2A, SET, ABCA3, APOBEC3C, SLC7A6, TRH, TLX2, ZBTB44, RPLP2, LSM2,
DDX3Y, GLP1R, ACKR2, GINS4, MRPL17, HUNK, GPR4, TCAP, TH, SFTPA2, ARFIP2, PCDHB12, RAB3IL1, ASIC4, CNTFR, FILIP1L, GFUS, TRIM25, STARD8, HNRNPC, PRMT5, ADRA2B, PDE6A, ELP3, PRB1,
IFT57, SFPQ, SLC66A1, AQP7, WDR76, ADIPOQ, PRNP, TOMM22, TLX1, SHB, IL10RB, APAF1, TSPAN3, CLN8, OBSCN, ADIRF, VRTN, TGM5, F8, SPN, CTNNA3, P2RX3, PNMA3, DENND2D, GNL3L,
STIP1, ELAVL1, CACNB1, ADCYAP1R1, MFAP4, DONSON, PRRG4, TUBA3D, OXA1L, ANKFY1, TIMM50, CAV2, NABP2, XRCC3, CES1P1, JAM2, PLA2G3, KCNK2, SNORA21, BLTP2, ITPRID2, OSMR, ETV3, HSD3B2, ILK,
A4GALT, SS18, MRAS, MOB1A, SYT2, DCBLD2, DPH5, KDELR1, CLPP, SCN5A, HNF1B, FARSA, PSMD11, SPIDR, NDUFV2, USP39, ARTN, TNFSF14, YY1, PIGC, CYP17A1, DDX52, PLD2, NXPE4, TNS1,
ENPP2, BICDL1, KCNC3, MED6, C1RL, TPM4, BTG3, SRSF4, COPZ2, TFG, KRT9, FASN, SLC17A4, AAAS, PSMD7

Decreased expression (192):
HSP90B2P, STK25, ITGB5, CD14, DCT, APBA2, USP3, SCLY, MAFB, TBC1D12, SYNE1, SAMM50, CD247, CDK19, FCN1, SV2B, SGCD, THUMPD1, PMEL, CAPN10, PARP12, SYNGR1, BRINP1, CHN2, PLEKHA5,
CCPG1, WDR19, S100A12, NAXD, ULK2, PPBP, ACTR3B, FARP2, ORC5, SNCA, QPCT, TNMD, CPVL, SIK3, PSEN1, COBL, SPOCK1, MIOS, NOX4, PPFIBP2, SRD5A1, PARP8, ARHGEF5, FAHD2A, GRM5,
SLC7A7, ATG4B, DCLK1, CA10, SCO2, CYRIA, NAMPT, CBFA2T2, ZRSR2, NSUN5, ZNF668, BTBD8, CCSER2, PF4, BLTP3B, NAA60, ADAM22, PACSIN2, ZBTB17, HAUS3, PRKX, CHST10, ZNF142, JMJD1C, SLC25A13,
CBR1, KCTD13, PHF1, PPP1R7, TRIP4, FRAT2, ABCC10, SOHLH2, CCDC81, SRPK2, STK38L, EPHX2, FAM184A, ERCC6L, PICALM, NBL1, CABYR, ZNF174, SPSB3, MGMT, RNF144A, SLC6A1, CCP110, BASP1, SPON2,
HHIPL2, DCAF8, LYPD3, RPS6KC1, APC, UBL3, TBC1D1, SUN1, NID2, AP3M2, ATP6V1E1, EPB41L5, ZBED4, UBXN2B, DOP1A, ALG6, TBL1X, ACP3, ARIH2, RAB26, PANK4, C2CD5, PARN, MAP6D1, VPS37C,
ZSCAN32, HGSNAT, ERBB4, RIT2, KLHDC10, PLBD1, COL5A2, TMEM158, KIAA0930, KLRB1, PIK3C2G, IL10RA, TMCO6, PRPF4, CCR1, PRDM13, HINFP, CUL3, VIPAS39, CASP1, LHPP, HEXB, C1orf115, PRDM2, ZBTB10,
SEMA3E, MYBL1, SGSM3, ZNF263, DKFZP586I1420, FBXL7, DEFA5, TBC1D8, DYNC2H1, PRKCZ, METTL22, SC5D, RAP1GAP2, PIKFYVE, ZNF480, CORIN, CD1D, APOBEC1, MYO1F, RESF1, PPM1E, RNF44, CAMTA1, ZBTB14, PRR5,
HIP1R, ZMYM2, RASA1, APBB3, SCAPER, KDM6A, OLFM4, ATP5MF, RFPL1S, GLB1L2, PCLO, E4F1, PLXND1, H2BC21, TGFBR1, ZMIZ2, KYNU
